Gene set: ZFP57
Species: Homo sapiens
Database: Harmonizome dataset CM4AI KOLF21J CRISPRi Gene Perturbation Atlas
Description: ZFP57 zinc finger protein. The protein encoded by this gene is a zinc finger protein containing a KRAB domain. Studies in mouse suggest that this protein may function as a transcriptional repressor. Mutations in this gene have been associated with transient neonatal diabetes mellitus type 1 (TNDM1).[provided by RefSeq, Sep 2009] (NCBI Entrez Gene Database, 346171)
Set type: gene perturbation
Association: gene-gene perturbation associations by differential expression of gene A following perturbation of gene B
Measurement: gene expression by RNA-seq

Increased expression (195):
RBP3 CEP295NL TYRP1 TKTL1 KRT28 KRT24 OR2B6 TMEM244 PTX4 OR51G2 DUXB ADGRE1 FBXL8 NR1H4 PARP3 INHBB SLC6A18 GJA3 ASB10 ADH1A PLXNB3 GRM6 DHRS9 FGF3 KRTAP5-5
KRTAP5-7 KRTAP5-9 UBE2NL CPLX3 MRC1 LGALS2 PRDM13 ZNF729 OR2G6 FAM221B FHL5 HCRTR2 VRK2 USH1G GRXCR1 NEURL3 ABCC12 SMLR1 FMOD ELOVL3 MCHR2 MT4 ALPG FAM240B PMIS2
GASK1B DIPK1C AKAIN1 SMIM31 LOC124903372 SPEGNB EPCIP IQCF3 SMPX MIOX LIPJ SLFN14 MAGEB3 MAGEB1 OR51B2 DRC11L SCRT1 PGC TBX5 FOXI2 CCR4 ROPN1 PRG3 ANKRD13D NDP
HTR3B DYNLRB2 CIMAP1A WFDC11 ERMN TESPA1 BTNL3 AQP8 HHLA2 CXCR6 ADAMDEC1 UGT2B17 F2RL3 HOOK1 SUPT20HL1 CYP8B1 WFIKKN2 PYHIN1 GAL3ST2 MAGEA2B FNDC1 GLYATL3 TMEM132E ZNF132 CPA3
CDH19 TAGAP NOBOX CLEC1A DEFB136 ADAM18 WNT6 EOMES GOLGA8R ITGB7 C8B ZC3H11D MAB21L3 BAHCC1 FOXE3 FOXE1 IZUMO1R ISLR TIPE2 LENEP CFI PRR15L RAD21 SLITRK1 MAGEA9B
FGF17 KCNJ15 VWC2L ANGPTL6 AKR1C2 CROCC2 APOL5 LHB ALOX5AP CLCA2 C9orf50 NLRP9 MRGPRX2 TMPRSS12 FCN3 PCP4L1 LRRFIP1 MED21 BTNL8 ZFYVE19 GALNT8 NUB1 DPY19L3 RXRB RPRD2
RASGRP2 H3C2 SLC17A6 COA4 FAM171B GUSB ZNF831 MBD2 KIAA1549 BIN2 RBFOX2 GAD2 FIMP1 BCR CEP89 TRIM77 SLC16A11 SCYL2 ASB6 DIABLO ERGIC1 CHRDL2 OR2A1 TSPYL4 SLC17A9
RNF5 HDHD3 GPATCH1 CCDC88C RPL38 POLR2L HSP90B1 MTMR1 VWC2 KARS1 CNOT3 SLC39A12 CLPSL2 UGCG TEF ATP2B4 TLK1 COL16A1 NUDT13 CLDN5

Decreased expression (84):
TYR, SQOR, RASSF9, LIMS3, PLGLB1, GH2, GLT6D1, CYP3A43, C11orf87, H4C12, GALNT5, IL31RA, SOST, C7orf57, GDF9, GTF2B, ZNF703, PEAR1, CRYBB2, ADRA2A, PLA2G5, TENT5D, OLAH, PCDHAC2, TCN1,
CCDC190, SCNN1B, TPPP2, GPR35, CABP4, CBLN3, HNRNPF, WFDC6, GCOM1, NPIPA8, MOAP1, C1QL3, CHCHD1, INIP, SPIN2B, PAN3, SHISA5, COG1, IDUA, PTPRZ1, TCF19, DNAH11, DIP2B, BRK1, ARHGAP36,
MAML1, BORCS7, ADGRA3, CARMIL3, ATF3, UFD1, TRPC4, GPRASP3, CCDC170, SHC3, CCR10, TUSC3, CD200, DCUN1D2, FCF1, RIPPLY3, STX12, PLCD3, SUMO4, GLI1, GABRD, IDS, NALF1, BARX1, ZNF219,
MPPED2, MCOLN2, LRRTM1, GOLGA6L10, WNT4, GTPBP4, PPIL4, POLR2M, FSIP2
